Dorzolamide (hydrochloride)_NCI-H661
Homo sapiens, Harmonizome dataset Tahoe Therapeutics Tahoe 100M Perturbation Atlas

Dorzolamide (hydrochloride) perturbation in NCI-H661 cell line (Tahoe Therapeutics)

Set type: drug perturbation
Association: gene-drug perturbation associations by differential expression of gene following drug perturbation
Measurement: gene expression by RNA-seq

Increased expression (100):
RPL4, HSP90AB1, MKI67, RPS2, CENPF, HMGB2, USP3, ACSL3, H1-4, RBM39, SPAG9, CCNA2, HNRNPA2B1, PUM1, CBX3, TRA2A, RBM25, ANLN, G3BP1, CRY1, HMGN2, CDC73, EIF4H, EZR, PNISR,
EIF3E, IWS1, TMSB4X, RAD23B, PSMD14, NCOA3, SMC4, RPS18, SUCO, PSMD2, UBE2D3, NPR2, ANXA5, TPM3, MIER1, CENPE, RHEB, NAMPT, MYH9, FNBP4, SSR1, PRPF8, KIF20A, C1orf52, PRRC2A,
BRIX1, BHLHE40, EIF3A, MEF2A, BCLAF1, GNAI3, LUC7L2, NOP58, HSF2, KIF5B, DHX9, MTF2, DHX15, MTMR3, PPP1R15A, UCHL5, CSNK1G3, SRRM1, TBC1D12, ACTR3, OTUD6B, CCNL1, ARL6IP1, WRN, LUC7L3,
CNN3, ABI1, BIRC3, SINHCAF, SPAG5, IFIH1, CEP55, RACGAP1, COQ10B, CKAP2, HNRNPA1, NDC80, OGA, NFKBIA, FUS, PLEKHG2, CAMTA1, BZW1, SLC16A1, PNN, ATL2, PSMC6, UBE2S, SREK1, RPL13A

Decreased expression (100):
- COL11A1 (collagen type XI alpha 1 chain)
- IMMP2L (inner mitochondrial membrane peptidase subunit 2)
- ERBB4 (erb-b2 receptor tyrosine kinase 4)
- CDH6 (cadherin 6)
- CTNNA2 (catenin alpha 2)
- CADM2 (cell adhesion molecule 2)
- COL5A2 (collagen type V alpha 2 chain)
- TENM3 (teneurin transmembrane protein 3)
- CDH10 (cadherin 10)
- VIM (vimentin)
- ADGRL2 (adhesion G protein-coupled receptor L2)
- ITGAV (integrin subunit alpha V)
- GAPDH (glyceraldehyde-3-phosphate dehydrogenase)
- PCLO (piccolo presynaptic cytomatrix protein)
- FNDC3B (fibronectin type III domain containing 3B)
- PARD3B (par-3 family cell polarity regulator beta)
- HSP90B1 (heat shock protein 90 beta family member 1)
- LRRC4C (leucine rich repeat containing 4C)
- PCDH9 (protocadherin 9)
- ROBO1 (roundabout guidance receptor 1)
- HS3ST5 (heparan sulfate-glucosamine 3-sulfotransferase 5)
- NCAM2 (neural cell adhesion molecule 2)
- GPC3 (glypican 3)
- RBMS3 (RNA binding motif single stranded interacting protein 3)
- PHIP (PHIP subunit of CUL4-Ring ligase complex)
- CTNNA3 (catenin alpha 3)
- SEMA3C (semaphorin 3C)
- GULP1 (GULP PTB domain containing engulfment adaptor 1)
- ZFAND3 (zinc finger AN1-type containing 3)
- SLIT2 (slit guidance ligand 2)
- HCN1 (hyperpolarization activated cyclic nucleotide gated potassium channel 1)
- CDH19 (cadherin 19)
- SYT1 (synaptotagmin 1)
- ANK2 (ankyrin 2)
- NTM (neurotrimin)
- DST (dystonin)
- TMSB10 (thymosin beta 10)
- CSMD3 (CUB and Sushi multiple domains 3)
- HDAC9 (histone deacetylase 9)
- SIPA1L3 (signal induced proliferation associated 1 like 3)
- BMPR2 (bone morphogenetic protein receptor type 2)
- PGK1 (phosphoglycerate kinase 1)
- UACA (uveal autoantigen with coiled-coil domains and ankyrin repeats)
- ANKRD12 (ankyrin repeat domain 12)
- PCDH7 (protocadherin 7)
- ADGRV1 (adhesion G protein-coupled receptor V1)
- HSPA5 (heat shock protein family A (Hsp70) member 5)
- ADGRL3 (adhesion G protein-coupled receptor L3)
- RALGAPA1 (Ral GTPase activating protein catalytic subunit alpha 1)
- ACTG1 (actin gamma 1)
- MEIS2 (Meis homeobox 2)
- BMPR1A (bone morphogenetic protein receptor type 1A)
- RERE (arginine-glutamic acid dipeptide repeats)
- TRIO (trio Rho guanine nucleotide exchange factor)
- NHSL1 (NHS like 1)
- ENO1 (enolase 1)
- NEBL (nebulette)
- NRG1 (neuregulin 1)
- MDK (midkine)
- LAMC1 (laminin subunit gamma 1)
- NPAS3 (neuronal PAS domain protein 3)
- SEMA3A (semaphorin 3A)
- LDHA (lactate dehydrogenase A)
- VPS13B (vacuolar protein sorting 13 homolog B)
- HMCN1 (hemicentin 1)
- BACH2 (BACH transcriptional regulator 2)
- EIF4G3 (eukaryotic translation initiation factor 4 gamma 3)
- GALNTL6 (polypeptide N-acetylgalactosaminyltransferase like 6)
- RPS16 (ribosomal protein S16)
- DOCK5 (dedicator of cytokinesis 5)
- PLPP1 (phospholipid phosphatase 1)
- BNIP3 (BCL2 interacting protein 3)
- SAMD4A (sterile alpha motif domain containing 4A)
- AHNAK (AHNAK nucleoprotein)
- COL3A1 (collagen type III alpha 1 chain)
- COL1A2 (collagen type I alpha 2 chain)
- FOXP2 (forkhead box P2)
- TENM2 (teneurin transmembrane protein 2)
- CCN2 (cellular communication network factor 2)
- PEG10 (paternally expressed 10)
- UTRN (utrophin)
- JMJD1C (jumonji domain containing 1C)
- GNAS (GNAS complex locus)
- GLI3 (GLI family zinc finger 3)
- ZFPM2 (zinc finger protein, FOG family member 2)
- DENND5B (DENN domain containing 5B)
- SNX6 (sorting nexin 6)
- NCOA2 (nuclear receptor coactivator 2)
- PRTG (protogenin)
- RPS8 (ribosomal protein S8)
- MARCKS (myristoylated alanine rich protein kinase C substrate)
- PDE4D (phosphodiesterase 4D)
- RAD51B (RAD51 paralog B)
- TBL1X (transducin beta like 1 X-linked)
- USP34 (ubiquitin specific peptidase 34)
- SHROOM3 (shroom family member 3)
- NIPBL (NIPBL cohesin loading factor)
- DLG1 (discs large MAGUK scaffold protein 1)
- RBM20 (RNA binding motif protein 20)
- FAM171B (family with sequence similarity 171 member B)
